# CRCGN016_MCF10A.TP53.M_24H:N03

Organism: Homo sapiens
Source: Harmonizome dataset Carcinogenome Chemical Perturbation Carcinogenicity Signatures
Set type: small molecule perturbation
Association: gene-small molecule perturbation associations by differential expression of gene following small molecule perturbation
Measurement: gene expression by L1000 assay

benzene 10.92 um perturbation at 24 h in MCF10A.TP53.M (Carcinogenome)

Increased expression (16):
AGL, UBQLN2, SNAP25, DDX42, MSRA, CRELD2, POLD4, WIF1, ACBD3, LYRM1, TOMM34, ARHGAP15, CTNNAL1, GET1, PIK3C2A, SLC38A6

Decreased expression (29):
CDKN1B, CLTB, RPIA, AKR7A2, TEX10, S100A8, KRT14, BLCAP, AKR7A3, LYPLA1, NFKBIA, SGK1, LYPD3, EIF5, PLP2, ALAS2, GRN, GDPD3, STXBP2, TRIB3, KLK12, LGALS7B, PPP1R13L, SPINK5, MAPK3,
HBG1, BLOC1S1, GJB5, PDZK1IP1
